Organism: Homo sapiens
Source: Enrichr library LINCS L1000 Chem Pert
Set type: genes differentially expressed after treatment with a drug or compound
Resource: https://clue.io/

Up-regulated or higher (97):
- FASTKD5 (FASTK mitochondrial RNA regulator 5)
- FKBP14 (FKBP prolyl isomerase 14)
- HK2 (hexokinase 2)
- AKTIP (AKT interacting protein)
- IQGAP1 (IQ motif containing GTPase activating protein 1)
- COPZ1 (coat protein complex I subunit zeta 1)
- CCDC30 (coiled-coil domain containing 30)
- DTNA (dystrobrevin alpha)
- PPFIBP2 (PPFIB scaffold protein 2)
- PLCE1 (phospholipase C epsilon 1)
- LGALS8 (galectin 8)
- EP300 (EP300 lysine acetyltransferase)
- CCKBR (cholecystokinin B receptor)
- EPHA3 (EPH receptor A3)
- TBC1D9B (TBC1 domain family member 9B)
- IGHMBP2 (immunoglobulin mu DNA binding protein 2)
- CTNNA3 (catenin alpha 3)
- SOS2 (SOS Ras/Rho guanine nucleotide exchange factor 2)
- ACVR1B (activin A receptor type 1B)
- LILRA5 (leukocyte immunoglobulin like receptor A5)
- XK (X-linked Kx blood group antigen, Kell and VPS13A binding protein)
- IGF1R (insulin like growth factor 1 receptor)
- PCDHB17P (protocadherin beta 17 pseudogene)
- NPY (neuropeptide Y)
- PPCDC (phosphopantothenoylcysteine decarboxylase)
- GJB3 (gap junction protein beta 3)
- OR10J1 (olfactory receptor family 10 subfamily J member 1)
- ZNF83 (zinc finger protein 83)
- TBC1D1 (TBC1 domain family member 1)
- BICD2 (BICD cargo adaptor 2)
- PIGF (phosphatidylinositol glycan anchor biosynthesis class F)
- GAPDH (glyceraldehyde-3-phosphate dehydrogenase)
- NPRL3 (NPR3 like, GATOR1 complex subunit)
- CAD (carbamoyl-phosphate synthetase 2, aspartate transcarbamylase, and dihydroorotase)
- CFAP68 (cilia and flagella associated protein 68)
- HSD17B10 (hydroxysteroid 17-beta dehydrogenase 10)
- ATP2B1 (ATPase plasma membrane Ca2+ transporting 1)
- LMF2 (lipase maturation factor 2)
- SYT11 (synaptotagmin 11)
- LY75 (lymphocyte antigen 75)
- PKIG (cAMP-dependent protein kinase inhibitor gamma)
- EML4 (EMAP like 4)
- CDC42EP1 (CDC42 effector protein 1)
- KCNA3 (potassium voltage-gated channel subfamily A member 3)
- FRY (FRY microtubule binding protein)
- GNA15 (G protein subunit alpha 15)
- ARHGEF18 (Rho/Rac guanine nucleotide exchange factor 18)
- PAFAH2 (platelet activating factor acetylhydrolase 2)
- SYT1 (synaptotagmin 1)
- DYNC1LI2 (dynein cytoplasmic 1 light intermediate chain 2)
- PWP1 (PWP1 homolog, endonuclein)
- COPS8 (COP9 signalosome subunit 8)
- ACAA2 (acetyl-CoA acyltransferase 2)
- CPD (carboxypeptidase D)
- ATP2A3 (ATPase sarcoplasmic/endoplasmic reticulum Ca2+ transporting 3)
- AKAP13 (A-kinase anchoring protein 13)
- CDKL3 (cyclin dependent kinase like 3)
- COCH (cochlin)
- HUS1 (HUS1 checkpoint clamp component)
- HAVCR1 (hepatitis A virus cellular receptor 1)
- FBXO9 (F-box protein 9)
- COLQ (collagen like tail subunit of asymmetric acetylcholinesterase)
- KRT31 (keratin 31)
- SRPK1 (SRSF protein kinase 1)
- PIK3C3 (phosphatidylinositol 3-kinase catalytic subunit type 3)
- COPS7B (COP9 signalosome subunit 7B)
- AK2 (adenylate kinase 2)
- TANC2 (tetratricopeptide repeat, ankyrin repeat and coiled-coil containing 2)
- SRPRB (SRP receptor subunit beta)
- RGS10 (regulator of G protein signaling 10)
- CSF3R (colony stimulating factor 3 receptor)
- P2RY2 (purinergic receptor P2Y2)
- DTX2 (deltex E3 ubiquitin ligase 2)
- DBI (diazepam binding inhibitor, acyl-CoA binding protein)
- PAGR1 (PAXIP1 associated glutamate rich protein 1)
- KRT10 (keratin 10)
- KRT19P2 (keratin 19 pseudogene 2)
- ATXN2L (ataxin 2 like)
- TM9SF1 (transmembrane 9 superfamily member 1)
- NPR1 (natriuretic peptide receptor 1)
- KLHL26 (kelch like family member 26)
- COLEC12 (collectin subfamily member 12)
- AGL (amylo-alpha-1,6-glucosidase and 4-alpha-glucanotransferase)
- TRAPPC10 (trafficking protein particle complex subunit 10)
- ARHGAP33 (Rho GTPase activating protein 33)
- KHDRBS3 (KH RNA binding domain containing, signal transduction associated 3)
- TEF (TEF transcription factor, PAR bZIP family member)
- SIRT3 (sirtuin 3)
- KCNK5 (potassium two pore domain channel subfamily K member 5)
- TEX10 (testis expressed 10)
- CUL5 (cullin 5)
- NOX4 (NADPH oxidase 4)
- DEFB1 (defensin beta 1)
- AIF1 (allograft inflammatory factor 1)
- CLN8 (CLN8 transmembrane ER and ERGIC protein)
- ZNF821 (zinc finger protein 821)
- MTCL1 (microtubule crosslinking factor 1)

Down-regulated or lower (61):
EIF4B, HTRA1, EPHA7, EEF1D, DHRS12, DRAP1, PPP1R12B, CA6, FAM120A, CCT8L2, CDC45, MAN2B1, CBX1, DPT, CSNK1A1, DNTTIP2, BATF, HNRNPR, CCZ1, NT5DC2, AAK1, BRCA2, NMT1, YME1L1, ASGR2,
KIAA0753, H2AC11, CASP6, C6orf62, HCG4, GOLPH3L, CHRNG, CRNN, ERG, APOD, STX1A, DNAI2, PPIG, LINC00574, APOC4, MTHFD2, JPT2, IGFBP1, MTFR1, DHRS2, DPY19L2P2, ASS1, BIN1, NRG1, NCAPD2,
CDKN1A, DSG2, AHNAK, PRDM16, CIB2, CCDC170, DCAF7, TMEM267, CUEDC1, OLFML2B, GDI2

Gene set: CPC006 RKO 6H-gsk2334470-0.10000000149
